GPR125 knockdown 96h MCF7
Homo sapiens, Enrichr library L1000 Kinase and GPCR Perturbations

Set type: genes differentially expressed after knockdown, knockout, mutation or overexpression of the named gene
Resource: https://clue.io/

Up-regulated or higher (300):
ANKRD34C, FAM120C, H2BC15, NSUN7, RRP1B, PAX7, H3C12, AKAP7, TRPC3, GNRHR, GAD2, MAML3, DIAPH3, EPB41L5, TCTN1, PRKN, INPP5E, CIITA, DDR1-DT, PREX2, MZF1, TAAR3P, EPB41L4A-DT, GRIN2B, TAB1,
IFNA2, GP5, KCNA4, SAFB, VPS11, RPL6, PRDM4, RHD, B3GALT5, PCDH11X, OR11A1, AMELX, RNF17, CFAP43, GPATCH4, RPS14, MAPKAPK5-AS1, EPHA3, PIK3R5, OR2F2, CALY, GPR12, GRIN2C, KRT38, RPS29,
TBX1, OR2S2, TMEM143, GP6, TRIM48, FLJ11292, SULT1E1, BRF1, GPER1, RAB3A, AKAP5, MIA2, TMEM212, UBE3C, CCDC134, GUCY2F, WNT3, OR2J2, ZNF471, CCZ1, RPS6, HCG4, DSCR4, SCN5A, GNAO1,
SAGE1, ZNF205-AS1, ZNF606, NME8, ZNF287, ADRA1A, RUNX2, GTPBP8, DLGAP2, ATP1B4, RFX3, GCM2, IFNA7, MTMR8, ZBTB7A, LCOR, LINC00588, ACOT11, GJA9, MTRF1L, FAM13C, LOC1720, UBC, FAM224A, IDUA,
XCR1, ROS1, ACO2, FLJ20712, ARID4B, OR7A10, CYLC1, PYGO1, ING4, OPRL1, SPAM1, CAMK2B, ATG2A, RNF208, ESR1, NECTIN1, ERC1, MAPK4, ZNF335, FBXO4, CACNA1G, ANKMY1, DRD3, CCDC33, IGHG1,
GABRG3, MC5R, CCP110, CDKN1B, EMX1, KRT19P2, BPESC1, CDH20, SLC28A2, SH3BP2, KIR3DL3, ASMTL-AS1, NXF2, FAM66D, ZNF8, MAP2K5, CFAP74, DLEC1, SPAG11A, HTR4, ZNF484, RAVER2, TUBA1C, SPTB, ZNF214,
OR3A1, TRIM10, CLK3, CFL1, HECW1, AGRP, KNL1, CROCC, LINC01587, KCNA1, PPBPP2, BTNL2, FSHR, RGS12, SYT12, GFM1, GYPE, TAS2R16, C2CD2, TECTA, CNTN5, PRO2012, SLC25A42, H3-4, TRIM15,
TSNAXIP1, CCL25, CRHR2, ZIC4, OPN1SW, SARDH, DNAH6, RORB, OR5I1, H2AC4, GAPDH, SPIN2A, LOC100130741, NPHP1, NRDE2, MTMR10, SLC4A5, CD101, ZSWIM1, IFNA16, CPNE6, C5AR2, IFNA10, ZNF391, PCDHB1,
SCAND2P, PDE6B, SEC14L5, OR2J3, IARS2, PACS1, FAM174C, LILRA5, NHLH2, VHL, DKFZP434C153, TTC12, TUBA1B, FMO6P, KATNB1, NMBR, H4C2, ACTG1, KIR2DL4, RXFP3, GARNL3, GRTP1, HYDIN, MAGEL2, TCL6,
ZSCAN32, EDA, LOC100127886, GLI2, OR1E1, DNAH2, DELEC1, EEF1A2, OTOF, AVP, TRAV8-3, PRY, NYX, PAX4, PEX16, TAS2R7, UTP14A, CDKL5, CDKL1, MKS1, TTC21B, OR6A2, AGAP2, SURF1, HCRTR2,
OCM2, CHRNB3, INTS5, H3C6, KIR3DX1, OR7E87P, ZFR2, B3GALT1, ZNF446, TRBV10-2, CHRNB4, CCDC121, MYO3A, AANAT, H3C1, TMEM127, CEP250, ABCD4, MIP, INTS3, ZNF221, TAAR2, SIRT5, NCLN, EFR3B,
CEP15, IFNA14, TSHB, GPR50, SAFB2, VENTXP1, CTAGE1, CCR4, OR2C1, ETV3, HNRNPA1, KRTAP1-3, NOP14-AS1, EDDM3A, MGC4859, TRD, RYR3, GLP2R, PCDH11Y, MTMR7, ZC2HC1C, TUBA8, RPL27, TEX264, CEACAM21

Down-regulated or lower (300):
TNK2, NXT1, RAD54L2, NUTF2, RGR, COBLL1, PPAN, KDELR2, PLP2, VAMP4, PPP2R5A, COL6A1, MTCL2, MTF2, ZNF202, RAE1, GLMN, TMEM97, RPS18, COPZ2, ANXA2P3, SNRPA1, PTPN22, TNS2, SMARCA4,
ICAM1, ATP6V1C1, DFFB, LAX1, CUL3, PARVA, FETUB, GRWD1, BMP6, GNAI2, TADA2A, PEX7, HSPB2, SETDB1, TSN, ST3GAL2, PDK3, GPC1, ATP8B4, KBTBD4, C6orf15, CASP2, ADAM20, AURKA, OR2H1,
CYP2R1, AKAP3, AHNAK, RANBP1, HUWE1, TAP2, CYP2B6, PHF2, SIRT4, UBE2J1, PUF60, TLK1, MATN1, ZIM2, WNT2B, TGFBR1, ARHGAP10, USP27X, MYT1, COPB2, KCNS1, PATJ, KRT83, DERL1, HAT1,
MILR1, AP4S1, PHKB, EMC1, TIMM9, TAAR5, ARFIP1, RASAL2, PTPRJ, OSTF1, HJURP, CHTOP, GID4, TP53TG5, TMED10, ZNF280A, RPL12, CRYBA4, ZHX3, FBXO22, SPANXC, ULBP2, NUFIP1, YKT6, EIF5B,
CDC25B, MAN1A2, POLR1F, S100A13, OR1F2P, VPS45, MAPRE2, LINC01963, VAT1, ABCF2, PREP, PRKAG2, ECH1, RND2, ARHGEF5, KIAA0485, PAFAH1B1, POU6F1, CDC25A, IKBKB, PDGFA, SPRED2, DHDDS, PURG, KIF2C,
ANAPC13, ATF7IP, RPL41, CTSD, ASAP3, MELTF, ATG2B, LRP10, VDAC1, UBR2, GOSR2, EPHB2, AKAP4, CCND3, SHCBP1L, TNP1, BCL2L13, SPP2, BRIX1, RBM6, CSF1, GRID2, DR1, KCNQ4, TTC4,
CDC20, CYP7B1, DVL3, BYSL, MAPKAP1, ATP2B4, KIF16B, SENP5, MBL1P, BFSP1, GRIK2, MMP27, ITGB5, UNC5C, MED13L, COG7, MSI1, RBPJL, ZNF143, LRRK1, CASKIN2, IL4R, S1PR2, ZNF74, SCMH1,
RAB2A, ARFGAP1, SHMT1, PLAAT1, RADX, TNNI3K, AP3S2, MALT1, ELOVL6, CYTH3, FRS3, BCCIP, IQSEC2, GPR17, GUCY1A2, DGCR2, PPARD, SMR3B, ANXA2P1, DCTPP1, GSG1, GAR1, TTC33, PEX3, CBFB,
MYC, LPAL2, MMP16, METTL16, NF1, BRCA1, LIN7C, GRM8, GNAI3, EHD2, RPL23A, KPNA1, FCN2, ARHGAP28, DOCK10, MASP1, PCNA, LAMA4, MED14, PKNOX2, PKDREJ, ALLC, ABLIM3, KIF1C, FRMD4B,
MRPS16, LHCGR, CASK, IL12B, ANAPC10, SYPL1, OR12D3, FYN, GABRR2, PARP2, PLK3, FAM120A, CNGB3, PTK2B, GNB1L, TYRO3, UFM1, RAB11FIP5, RAD1, CRKL, DKKL1, SOX2, PRKAA1, SLC25A32, TBC1D8,
SH3GLB1, DGCR8, EIF5, PIGN, VPS13D, AFF4, SEC24A, TCF12, NSUN6, GORASP2, PTPN1, HMGCS1, BUB1, EBLN2, TPM1, BZW2, TNFRSF9, ELOC, RAB8B, ZBTB35, PCDHGC3, MAPK1, BCKDK, PHGDH, ZFX,
NFKBIB, MTAP, RSU1, SNX16, SUPT20H, PCDHA10, PRKX, MAP2K4, GJA8, KDM4C, FBXW10B, DPH2, SYNE2, MTRF1, CLEC4M, MAP7, ARFGEF2, SLC12A9, CTF1, SLC9A3, ELAC1, HMGA2, FGF5, N4BP2L2, CASZ1
